Gene list: BRD-K64606589_-666_HEPG2_6.0_h_10.0_um
Species: Homo sapiens
Database: Harmonizome dataset LINCS L1000 CMAP Signatures of Differentially Expressed Genes for Small Molecules
Set type: small molecule perturbation
Association: gene-small molecule associations by differential expression of gene following small molecule perturbation
Measurement: gene expression by L1000 assay

Increased expression (159):
1060P11.3, AACS, ABHD3, ACAD8, ACOT7, ACSL3, ALAS1, ALDOC, ALOX5, ALOX5AP, ARHGAP32, ARHGEF18, ARMCX2, ARMCX3, ATG2A, ATP6V1D, BNIP3L, BST2, CALM1, CAP1, CCND3, CCNG2, CD47, CD74, CD9,
CDKN1C, CHI3L1, CIB1, CKB, CLDN10, COG5, CORO1A, COTL1, CPD, CSRP1, CTR9, CYB5R1, CYFIP2, CYTH1, DBP, DCTN3, DNAJB1, DNAJB9, DNAJC6, EFHD1, EFNB2, FAM117A, FOXO4, G0S2, G6PD,
GLA, GLRX, GNAI2, GOLGA7, GPN3, GPR137B, GSN, HECA, HERPUD1, HGF, HIBCH, HLA-DQA1, HSDL2, HSPA2, HSPA6, ICAM1, IDH2, IDI1, IER5, IFI27, IFI44L, IFI6, IFIT1, IGFBP5, IGL,
IQGAP1, IRF7, JPT1, JUNB, KCTD5, KLHL21, KRT7, LBH, LDHB, LGALS1, MAP1LC3B, MAPT, MAST3, MKNK2, MLF1, MLXIP, MT1X, MTUS1, MX1, NCOA3, NDUFA2, NEU1, NLRP2, NME5, NOSIP,
NR4A2, OAT, OPTN, PBXIP1, PDE6D, PER3, PHKG2, PLA2G15, PLAT, PLAU, PNP, POLB, PPARD, PRKCD, PTGDS, PTPN1, PURA, RAD9A, RGS10, RIMS3, ROGDI, RPS6KA2, RRAGD, RTN3, SAT1,
SC5D, SCPEP1, SEC63, SEPTIN6, SERPINB9, SERPINI1, SFRP4, SGK1, SIGIRR, SIK1, SKP1, SLC1A1, SLC25A4, SLC46A3, SPAG9, SPTAN1, SRD5A1, SRGN, STIMATE, STX1A, STXBP1, SYNGR2, TACSTD2, TAX1BP1, TM7SF2,
TSPYL5, TUBA1A, TUBA4A, TUFT1, UCP2, WDR47, WIPI1, WLS, ZDHHC11

Decreased expression (126):
- LOX (lysyl oxidase)
- STEAP1 (STEAP family member 1)
- C1R (complement C1r)
- SUV39H1 (SUV39H1 histone lysine methyltransferase)
- S100P (S100 calcium binding protein P)
- SRSF5 (serine and arginine rich splicing factor 5)
- HDDC2 (HD domain containing 2)
- MYC (MYC proto-oncogene, bHLH transcription factor)
- FOSL1 (FOS like 1, AP-1 transcription factor subunit)
- SPINK1 (serine peptidase inhibitor Kazal type 1)
- S100A10 (S100 calcium binding protein A10)
- UBE2E3 (ubiquitin conjugating enzyme E2 E3)
- NFKBIA (NFKB inhibitor alpha)
- ZMYND8 (zinc finger MYND-type containing 8)
- AUTS2 (activator of transcription and developmental regulator AUTS2)
- SOX4 (SRY-box transcription factor 4)
- PTX3 (pentraxin 3)
- DKK1 (dickkopf Wnt signaling pathway inhibitor 1)
- LGR5 (leucine rich repeat containing G protein-coupled receptor 5)
- PRDX4 (peroxiredoxin 4)
- GABPB1 (GA binding protein transcription factor subunit beta 1)
- PIR (pirin)
- AKAP8 (A-kinase anchoring protein 8)
- PRR7 (proline rich 7, synaptic)
- ANP32B (acidic nuclear phosphoprotein 32 family member B)
- F5 (coagulation factor V)
- CCNB2 (cyclin B2)
- TGFBR2 (transforming growth factor beta receptor 2)
- NUP50 (nucleoporin 50)
- NRIP1 (nuclear receptor interacting protein 1)
- YBX3 (Y-box binding protein 3)
- MET (MET proto-oncogene, receptor tyrosine kinase)
- MARCKS (myristoylated alanine rich protein kinase C substrate)
- STEAP3 (STEAP3 metalloreductase)
- SNRPE (small nuclear ribonucleoprotein polypeptide E)
- EREG (epiregulin)
- SDC2 (syndecan 2)
- PON2 (paraoxonase 2)
- TSC22D1 (TSC22 domain family member 1)
- TM4SF1 (transmembrane 4 L six family member 1)
- KEAP1 (kelch like ECH associated protein 1)
- LAMC1 (laminin subunit gamma 1)
- TSPAN8 (tetraspanin 8)
- ALDH3A1 (aldehyde dehydrogenase 3 family member A1)
- RBMX (RNA binding motif protein X-linked)
- GAS2 (growth arrest specific 2)
- USP22 (ubiquitin specific peptidase 22)
- SLC25A15 (solute carrier family 25 member 15)
- EMG1 (EMG1 N1-specific pseudouridine methyltransferase)
- PRMT1 (protein arginine methyltransferase 1)
- ALDH1A1 (aldehyde dehydrogenase 1 family member A1)
- TUBB (tubulin beta class I)
- KANK1 (KN motif and ankyrin repeat domains 1)
- LAPTM4B (lysosomal protein transmembrane 4 beta)
- TF (transferrin)
- WEE1 (WEE1 G2 checkpoint kinase)
- C6orf62 (chromosome 6 open reading frame 62)
- COMT (catechol-O-methyltransferase)
- BEX1 (brain expressed X-linked 1)
- LMNB1 (lamin B1)
- NME4 (NME/NM23 nucleoside diphosphate kinase 4)
- PTPRZ1 (protein tyrosine phosphatase receptor type Z1)
- RCN1 (reticulocalbin 1)
- S100A12 (S100 calcium binding protein A12)
- TSPAN4 (tetraspanin 4)
- CBFB (core-binding factor subunit beta)
- SINHCAF (SIN3-HDAC complex associated factor)
- APOA1 (apolipoprotein A1)
- FOXM1 (forkhead box M1)
- BEX3 (brain expressed X-linked 3)
- TARP (TCR gamma alternate reading frame protein)
- KRT13 (keratin 13)
- NSMAF (neutral sphingomyelinase activation associated factor)
- VCAN (versican)
- PSCA (prostate stem cell antigen)
- PDIA3 (protein disulfide isomerase family A member 3)
- GBE1 (1,4-alpha-glucan branching enzyme 1)
- MAPK1IP1L (mitogen-activated protein kinase 1 interacting protein 1 like)
- NBN (nibrin)
- TYMS (thymidylate synthetase)
- IRAK1 (interleukin 1 receptor associated kinase 1)
- GPX2 (glutathione peroxidase 2)
- RSL1D1 (ribosomal L1 domain containing 1)
- AKR1C3 (aldo-keto reductase family 1 member C3)
- PGC (progastricsin)
- ALCAM (activated leukocyte cell adhesion molecule)
- RELN (reelin)
- DRAM1 (DNA damage regulated autophagy modulator 1)
- PLK1 (polo like kinase 1)
- ID1 (inhibitor of DNA binding 1)
- ERBB3 (erb-b2 receptor tyrosine kinase 3)
- S100A7 (S100 calcium binding protein A7)
- CA12 (carbonic anhydrase 12)
- EIF5A (eukaryotic translation initiation factor 5A)
- HNRNPH1 (heterogeneous nuclear ribonucleoprotein H1)
- SERPINA1 (serpin family A member 1)
- TCERG1 (transcription elongation regulator 1)
- MECOM (MDS1 and EVI1 complex locus)
- AKR1C2 (aldo-keto reductase family 1 member C2)
- ADORA2B (adenosine A2b receptor)
- GSAP (gamma-secretase activating protein)
- TNFAIP6 (TNF alpha induced protein 6)
- CCNA2 (cyclin A2)
- MAFF (MAF bZIP transcription factor F)
- IL7R (interleukin 7 receptor)
- SPR (sepiapterin reductase)
- PTPN12 (protein tyrosine phosphatase non-receptor type 12)
- TLCD3A (TLC domain containing 3A)
- TSKU (tsukushi, small leucine rich proteoglycan)
- FXN (frataxin)
- PHLDA1 (pleckstrin homology like domain family A member 1)
- STAT6 (signal transducer and activator of transcription 6)
- NETO2 (neuropilin and tolloid like 2)
- CCND1 (cyclin D1)
- ALDH5A1 (aldehyde dehydrogenase 5 family member A1)
- ANXA4 (annexin A4)
- VTN (vitronectin)
- YWHAE (tyrosine 3-monooxygenase/tryptophan 5-monooxygenase activation protein epsilon)
- ZFP36L2 (ZFP36 like 2 zinc finger CCCH-type)
- GZMB (granzyme B)
- ATXN10 (ataxin 10)
- RAD23B (RAD23 nucleotide excision repair protein B)
- NUP62 (nucleoporin 62)
- TNNC1 (troponin C1, slow skeletal and cardiac type)
- CDKN1B (cyclin dependent kinase inhibitor 1B)
- APOA2 (apolipoprotein A2)
